Organism: Homo sapiens
Source: Enrichr library LINCS L1000 Chem Pert
Set type: genes differentially expressed after treatment with a drug or compound
Resource: https://clue.io/

Up-regulated or higher (155):
TNPO1 TSPAN13 SOX9 H2BC12 CLDN8 MIR22HG GLUL FADS1 GBE1 HSPB8 UBE3A CTR9 CD163 SERPINI1 P4HA1 HBEGF CD36 COL2A1 GPX3 STK17A VCAM1 EGF DLK1 NAV3 AKR1C3
EPHX1 GPM6B EFNB2 NPTX2 H2BC5 ADIPOR2 STC1 TMBIM6 FAM20B AKR1C2 IDI1 KDELR2 NRIP3 CLU FGF13 RLF WASF3 THUMPD1 TCN1 MARCO CBR3 KIF5B CHORDC1 RAPGEF2 SLC7A11
LY96 DNAJC2 DKK1 SEC13 EMX2 ZNF292 ZC3H15 SLC2A1 DDX10 ABHD4 YES1 CTH MFAP3L EMC3 PTX3 NRN1 HMGCR UGCG IFRD1 PIR WIF1 BAG3 SLC31A1 DNAJA1 TENT5C
CREG1 TXNL4B UCHL1 SRGN FKBP14 ODC1 SH3BP5 CSGALNACT1 PLPP3 AURKA NDEL1 CXCL5 SQSTM1 TUFT1 HLA-DQA1 PLEKHB2 DNAJB1 USP7 ADGRG2 ACSL3 TIMP3 VCP STC2 SEC62 ATP1B1
FASTKD5 SLC6A14 BEX1 CTSL ATF5 YKT6 GABARAPL1 RYBP NUP58 CHI3L1 GALC FOSL1 DNTTIP2 HLA-DRA GADD45G SMCO4 AKR1B10 GPC3 MAGED1 SLIT2 AZGP1 HSPH1 SUCO GLRX JMJD6
HOXC6 HSPA1A HSPA4L PLIN2 TMCO1 SELENOP TMEM45A HSPA6 NEU1 MYO10 STAM NUCB2 LAMP2 AKR1C1 ENPP2 ZNF394 ARL4A NUP98 TSPAN7 SIK1 KDM3A PDE4B ZNF331 BANK1 ACSL1
STEAP1 BRD2 ME1 CST3 LRIF1

Down-regulated or lower (110):
- ABCC3 (ATP binding cassette subfamily C member 3)
- ABLIM1 (actin binding LIM protein 1)
- ADARB1 (adenosine deaminase RNA specific B1)
- ANXA3 (annexin A3)
- BACE2 (beta-secretase 2)
- BST2 (bone marrow stromal cell antigen 2)
- C3 (complement C3)
- CAD (carbamoyl-phosphate synthetase 2, aspartate transcarbamylase, and dihydroorotase)
- CALD1 (caldesmon 1)
- CAMK2N1 (calcium/calmodulin dependent protein kinase II inhibitor 1)
- CAPN1 (calpain 1)
- CD24 (CD24 molecule)
- CDC42EP3 (CDC42 effector protein 3)
- CDC45 (cell division cycle 45)
- CDK2 (cyclin dependent kinase 2)
- CDK4 (cyclin dependent kinase 4)
- CEBPD (CCAAT enhancer binding protein delta)
- CHGB (chromogranin B)
- CLIC3 (CLIC family member 3)
- CPNE1 (copine 1)
- CRIP2 (cysteine rich protein 2)
- CST6 (cystatin E/M)
- DDX17 (DEAD-box helicase 17)
- DKK3 (dickkopf Wnt signaling pathway inhibitor 3)
- DMD (dystrophin)
- DSP (desmoplakin)
- DUSP10 (dual specificity phosphatase 10)
- DYNLT1 (dynein light chain Tctex-type 1)
- EGFR (epidermal growth factor receptor)
- EIF5A (eukaryotic translation initiation factor 5A)
- ETHE1 (ETHE1 persulfide dioxygenase)
- F3 (coagulation factor III, tissue factor)
- FCGBP (Fc gamma binding protein)
- FGFBP1 (fibroblast growth factor binding protein 1)
- FHL2 (four and a half LIM domains 2)
- FLNA (filamin A)
- FOXF1 (forkhead box F1)
- FOXF2 (forkhead box F2)
- FXYD5 (FXYD domain containing ion transport regulator 5)
- GALE (UDP-galactose-4-epimerase)
- GFOD1 (Gfo/Idh/MocA-like oxidoreductase domain containing 1)
- HDAC6 (histone deacetylase 6)
- HEG1 (heart development protein with EGF like domains 1)
- HIRA (histone cell cycle regulator)
- HMG20B (high mobility group 20B)
- HOPX (HOP homeobox)
- IER3 (immediate early response 3)
- IGFBP6 (insulin like growth factor binding protein 6)
- IGHM (immunoglobulin heavy constant mu)
- IGKV1-5 (immunoglobulin kappa variable 1-5)
- IMPDH2 (inosine monophosphate dehydrogenase 2)
- ITGA3 (integrin subunit alpha 3)
- ITGA6 (integrin subunit alpha 6)
- ITGB4 (integrin subunit beta 4)
- JCHAIN (joining chain of multimeric IgA and IgM)
- KLHDC2 (kelch domain containing 2)
- KRT17 (keratin 17)
- L1CAM (L1 cell adhesion molecule)
- LGALS3BP (galectin 3 binding protein)
- LIMCH1 (LIM and calponin homology domains 1)
- LPCAT1 (lysophosphatidylcholine acyltransferase 1)
- LPL (lipoprotein lipase)
- LSM7 (LSM7 homolog, U6 small nuclear RNA and mRNA degradation associated)
- LYPLA1 (lysophospholipase 1)
- MAGEA6 (MAGE family member A6)
- MCM2 (minichromosome maintenance complex component 2)
- MCM4 (minichromosome maintenance complex component 4)
- MEIS1 (Meis homeobox 1)
- MXRA5 (matrix remodeling associated 5)
- NREP (neuronal regeneration related protein)
- NRIP1 (nuclear receptor interacting protein 1)
- OSBPL10 (oxysterol binding protein like 10)
- PALLD (palladin, cytoskeletal associated protein)
- PCCB (propionyl-CoA carboxylase subunit beta)
- PLAAT4 (phospholipase A and acyltransferase 4)
- PLCB3 (phospholipase C beta 3)
- PLS1 (plastin 1)
- PLS3 (plastin 3)
- PLSCR3 (phospholipid scramblase 3)
- PNMA1 (PNMA family member 1)
- POLR2E (RNA polymerase II, I and III subunit E)
- PPL (periplakin)
- PTGS1 (prostaglandin-endoperoxide synthase 1)
- RBPMS (RNA binding protein, mRNA processing factor)
- RIN2 (Ras and Rab interactor 2)
- RPS6KA2 (ribosomal protein S6 kinase A2)
- RUVBL1 (RuvB like AAA ATPase 1)
- S100A7 (S100 calcium binding protein A7)
- SDC1 (syndecan 1)
- SERPINB1 (serpin family B member 1)
- SERPINE1 (serpin family E member 1)
- SLC4A4 (solute carrier family 4 member 4)
- SLC75A1 (solute carrier family 75 member 1)
- SORL1 (sortilin related receptor 1)
- SRI (sorcin)
- SYBU (syntabulin)
- TAGLN2 (transgelin 2)
- TFPI2 (tissue factor pathway inhibitor 2)
- THBS1 (thrombospondin 1)
- TKT (transketolase)
- TNC (tenascin C)
- TOX3 (TOX high mobility group box family member 3)
- TPM1 (tropomyosin 1)
- TPM2 (tropomyosin 2)
- TRIM14 (tripartite motif containing 14)
- TSEN2 (tRNA splicing endonuclease subunit 2)
- VGLL1 (vestigial like family member 1)
- WNT5A (Wnt family member 5A)
- ZFPM2 (zinc finger protein, FOG family member 2)
- ZNF706 (zinc finger protein 706)

Gene set: LJP006 BT20 24H-radicicol-3.33
